Organism: Homo sapiens
Source: Harmonizome dataset LINCS L1000 CMAP Signatures of Differentially Expressed Genes for Small Molecules
Set type: small molecule perturbation
Association: gene-small molecule associations by differential expression of gene following small molecule perturbation
Measurement: gene expression by L1000 assay

Increased expression (95):
- EGR3 (early growth response 3)
- TBPL1 (TATA-box binding protein like 1)
- TM4SF1 (transmembrane 4 L six family member 1)
- SPRR1B (small proline rich protein 1B)
- HSPA8 (heat shock protein family A (Hsp70) member 8)
- ODC1 (ornithine decarboxylase 1)
- PMEPA1 (prostate transmembrane protein, androgen induced 1)
- NEDD4L (NEDD4 like E3 ubiquitin protein ligase)
- TSC22D1 (TSC22 domain family member 1)
- THBD (thrombomodulin)
- FOSL1 (FOS like 1, AP-1 transcription factor subunit)
- S100A9 (S100 calcium binding protein A9)
- G0S2 (G0/G1 switch 2)
- SGK1 (serum/glucocorticoid regulated kinase 1)
- TXNRD1 (thioredoxin reductase 1)
- ATF3 (activating transcription factor 3)
- EMP1 (epithelial membrane protein 1)
- FOSB (FosB proto-oncogene, AP-1 transcription factor subunit)
- IER2 (immediate early response 2)
- PHLDA2 (pleckstrin homology like domain family A member 2)
- DDIT4 (DNA damage inducible transcript 4)
- LAMB3 (laminin subunit beta 3)
- S100A11 (S100 calcium binding protein A11)
- ZMYND8 (zinc finger MYND-type containing 8)
- NKX3-1 (NK3 homeobox 1)
- KRT6A (keratin 6A)
- AKR1C3 (aldo-keto reductase family 1 member C3)
- LRP10 (LDL receptor related protein 10)
- CDKN1A (cyclin dependent kinase inhibitor 1A)
- BTG2 (BTG anti-proliferation factor 2)
- 1060P11.3
- ABCC1 (ATP binding cassette subfamily C member 1 (ABCC1 blood group))
- AUTS2 (activator of transcription and developmental regulator AUTS2)
- CHIC2 (cysteine rich hydrophobic domain 2)
- NDRG1 (N-myc downstream regulated 1)
- CXCL8 (C-X-C motif chemokine ligand 8)
- BASP1 (brain abundant membrane attached signal protein 1)
- SAT1 (spermidine/spermine N1-acetyltransferase 1)
- MCL1 (MCL1 apoptosis regulator, BCL2 family member)
- MMP12 (matrix metallopeptidase 12)
- AKR1C1 (aldo-keto reductase family 1 member C1)
- BTG1 (BTG anti-proliferation factor 1)
- FOS (Fos proto-oncogene, AP-1 transcription factor subunit)
- SPRR3 (small proline rich protein 3)
- RIT1 (Ras like without CAAX 1)
- TNFRSF11B (TNF receptor superfamily member 11b)
- KRT6B (keratin 6B)
- PLAUR (plasminogen activator, urokinase receptor)
- MMP1 (matrix metallopeptidase 1)
- RESF1 (retroelement silencing factor 1)
- MAFF (MAF bZIP transcription factor F)
- TFPI (tissue factor pathway inhibitor)
- PHLDA1 (pleckstrin homology like domain family A member 1)
- EGR1 (early growth response 1)
- FASTKD5 (FASTK mitochondrial RNA regulator 5)
- F3 (coagulation factor III, tissue factor)
- BCL6 (BCL6 transcription repressor)
- SFN (stratifin)
- TRIB1 (tribbles pseudokinase 1)
- ITGA5 (integrin subunit alpha 5)
- KYNU (kynureninase)
- PERP (p53 apoptosis effector related to PMP22)
- CSGALNACT1 (chondroitin sulfate N-acetylgalactosaminyltransferase 1)
- JUNB (JunB proto-oncogene, AP-1 transcription factor subunit)
- SERPINE1 (serpin family E member 1)
- KRT14 (keratin 14)
- CSTA (cystatin A)
- HMOX1 (heme oxygenase 1)
- S100A12 (S100 calcium binding protein A12)
- NQO1 (NAD(P)H quinone dehydrogenase 1)
- KIF5C (kinesin family member 5C)
- F2RL1 (F2R like trypsin receptor 1)
- HBEGF (heparin binding EGF like growth factor)
- ZFP36 (ZFP36 zinc finger CCCH-type)
- STK17A (serine/threonine kinase 17a)
- CD9 (CD9 molecule)
- LIF (LIF interleukin 6 family cytokine)
- TACSTD2 (tumor associated calcium signal transducer 2)
- SLC7A11 (solute carrier family 7 member 11)
- VNN1 (vanin 1)
- TXN (thioredoxin)
- LAMC2 (laminin subunit gamma 2)
- AKR1B10 (aldo-keto reductase family 1 member B10)
- SEL1L3 (SEL1L family member 3)
- AKR1C2 (aldo-keto reductase family 1 member C2)
- DUSP6 (dual specificity phosphatase 6)
- ELL2 (elongation factor for RNA polymerase II 2)
- WNT5A (Wnt family member 5A)
- AIM2 (absent in melanoma 2)
- RBM12 (RNA binding motif protein 12)
- MET (MET proto-oncogene, receptor tyrosine kinase)
- PTHLH (parathyroid hormone like hormone)
- CTSL (cathepsin L)
- OSMR (oncostatin M receptor)
- IL4R (interleukin 4 receptor)

Decreased expression (35):
ACOX2, AGT, AHCY, AKR7A2, ANXA4, BEX1, BSG, CDC20, CNN3, DHRS2, DNAJA3, EFHD1, GAS1, GATM, GGH, GOLGA8H, LAPTM4B, MAN1A1, MFAP5, MMP11, PEG10, PHYH, PNMA2, RHOBTB3, SCD,
SLC25A11, SOX11, SUCLG2, TAX1BP3, TCTA, THBS2, THY1, TMEM176B, TSPYL5, VCAM1

Gene list: BRD-K94325918_-666_HEPG2_6.0_h_10.0_um
